Gene list: Epirubicin (hydrochloride)_NCI-H2347
Species: Homo sapiens
Database: Harmonizome dataset Tahoe Therapeutics Tahoe 100M Perturbation Atlas
Description: Epirubicin (hydrochloride) perturbation in NCI-H2347 cell line (Tahoe Therapeutics)
Set type: drug perturbation
Association: gene-drug perturbation associations by differential expression of gene following drug perturbation
Measurement: gene expression by RNA-seq

Increased expression (100):
- HSPA5 (heat shock protein family A (Hsp70) member 5)
- HSP90B1 (heat shock protein 90 beta family member 1)
- BHLHE40 (basic helix-loop-helix family member e40)
- RPS3 (ribosomal protein S3)
- NPM1 (nucleophosmin 1)
- RPS6 (ribosomal protein S6)
- NAMPT (nicotinamide phosphoribosyltransferase)
- TOP2A (DNA topoisomerase II alpha)
- FAM13A (family with sequence similarity 13 member A)
- HMGB2 (high mobility group box 2)
- RPS2 (ribosomal protein S2)
- ERRFI1 (ERBB receptor feedback inhibitor 1)
- HSPA8 (heat shock protein family A (Hsp70) member 8)
- MT2A (metallothionein 2A)
- HSP90AB1 (heat shock protein 90 alpha family class B member 1)
- ZNF292 (zinc finger protein 292)
- DDIT4 (DNA damage inducible transcript 4)
- ELL2 (elongation factor for RNA polymerase II 2)
- RPL4 (ribosomal protein L4)
- ASPH (aspartate beta-hydroxylase)
- GAPDH (glyceraldehyde-3-phosphate dehydrogenase)
- CTNNB1 (catenin beta 1)
- G2E3 (G2/M-phase specific E3 ubiquitin protein ligase)
- RACK1 (receptor for activated C kinase 1)
- ANLN (anillin, actin binding protein)
- CALM2 (calmodulin 2)
- USP3 (ubiquitin specific peptidase 3)
- RNF145 (ring finger protein 145)
- EEF1G (eukaryotic translation elongation factor 1 gamma)
- FTH1 (ferritin heavy chain 1)
- MSMO1 (methylsterol monooxygenase 1)
- NUP58 (nucleoporin 58)
- PAPOLA (poly(A) polymerase alpha)
- PABPC1 (poly(A) binding protein cytoplasmic 1)
- ARL6IP1 (ARL6 interacting reticulophagy regulator 1)
- RPS8 (ribosomal protein S8)
- QKI (QKI, KH domain containing RNA binding)
- LAMB3 (laminin subunit beta 3)
- AREG (amphiregulin)
- RPL13A (ribosomal protein L13a)
- TFG (trafficking from ER to golgi regulator)
- RPS12 (ribosomal protein S12)
- UBE2C (ubiquitin conjugating enzyme E2 C)
- HNRNPDL (heterogeneous nuclear ribonucleoprotein D like)
- PPP1R15A (protein phosphatase 1 regulatory subunit 15A)
- PNISR (PNN interacting serine and arginine rich protein)
- TPX2 (TPX2 microtubule nucleation factor)
- EEF1A1 (eukaryotic translation elongation factor 1 alpha 1)
- HNRNPA1 (heterogeneous nuclear ribonucleoprotein A1)
- SEMA7A (semaphorin 7A (JohnMiltonHagen blood group))
- FTL (ferritin light chain)
- GARS1 (glycyl-tRNA synthetase 1)
- RLF (RLF zinc finger)
- DYRK1A (dual specificity tyrosine phosphorylation regulated kinase 1A)
- RPL21 (ribosomal protein L21)
- MARCHF6 (membrane associated ring-CH-type finger 6)
- TNIP1 (TNFAIP3 interacting protein 1)
- H1-4 (H1.4 linker histone, cluster member)
- GPX4 (glutathione peroxidase 4)
- TMA7 (translation machinery associated 7 homolog)
- NAP1L1 (nucleosome assembly protein 1 like 1)
- NUCKS1 (nuclear casein kinase and cyclin dependent kinase substrate 1)
- WBP11 (WW domain binding protein 11)
- EIF4H (eukaryotic translation initiation factor 4H)
- PGAM4 (phosphoglycerate mutase family member 4)
- YBX3 (Y-box binding protein 3)
- RYBP (RING1 and YY1 binding protein)
- EZR (ezrin)
- MAP4K5 (mitogen-activated protein kinase kinase kinase kinase 5)
- CKAP5 (cytoskeleton associated protein 5)
- EGR1 (early growth response 1)
- FOSL1 (FOS like 1, AP-1 transcription factor subunit)
- KDM3A (lysine demethylase 3A)
- UBA6 (ubiquitin like modifier activating enzyme 6)
- MKI67 (marker of proliferation Ki-67)
- RIPK2 (receptor interacting serine/threonine kinase 2)
- FAM162A (family with sequence similarity 162 member A)
- RPL28 (ribosomal protein L28)
- YBX1 (Y-box binding protein 1)
- ATP2B1 (ATPase plasma membrane Ca2+ transporting 1)
- CENPE (centromere protein E)
- CLIP4 (CAP-Gly domain containing linker protein family member 4)
- RYK (receptor like tyrosine kinase)
- PTTG1 (PTTG1 regulator of sister chromatid separation, securin)
- NDRG1 (N-myc downstream regulated 1)
- DLGAP5 (DLG associated protein 5)
- TOP2B (DNA topoisomerase II beta)
- AHDC1 (AT-hook DNA binding motif containing 1)
- FBXO33 (F-box protein 33)
- TUBA1B (tubulin alpha 1b)
- SLC2A3 (solute carrier family 2 member 3)
- PNN (pinin, desmosome associated protein)
- BRD2 (bromodomain containing 2)
- RPS27 (ribosomal protein S27)
- MIER1 (MIER1 transcriptional regulator)
- NFKBIZ (NFKB inhibitor zeta)
- LUC7L3 (LUC7 like 3 pre-mRNA splicing factor)
- SUCO (SUN domain containing ossification factor)
- RPL37A (ribosomal protein L37a)
- MXD1 (MAX dimerization protein 1)

Decreased expression (100):
- POTEF (POTE ankyrin domain family member F)
- LPP (LIM domain containing preferred translocation partner in lipoma)
- ITGA2 (integrin subunit alpha 2)
- IFI27 (interferon alpha inducible protein 27)
- TMSB10 (thymosin beta 10)
- FN1 (fibronectin 1)
- EXT1 (exostosin glycosyltransferase 1)
- ERBIN (erbb2 interacting protein)
- FBXO32 (F-box protein 32)
- LIMCH1 (LIM and calponin homology domains 1)
- YWHAZ (tyrosine 3-monooxygenase/tryptophan 5-monooxygenase activation protein zeta)
- SAMD4A (sterile alpha motif domain containing 4A)
- ACTG1 (actin gamma 1)
- IFI16 (interferon gamma inducible protein 16)
- KRT7 (keratin 7)
- HSP90AA1 (heat shock protein 90 alpha family class A member 1)
- S100A6 (S100 calcium binding protein A6)
- TPM4 (tropomyosin 4)
- RPL35A (ribosomal protein L35a)
- ZSWIM6 (zinc finger SWIM-type containing 6)
- SMURF1 (SMAD specific E3 ubiquitin protein ligase 1)
- UBC (ubiquitin C)
- SOX4 (SRY-box transcription factor 4)
- CCND1 (cyclin D1)
- GRB10 (growth factor receptor bound protein 10)
- IFI6 (interferon alpha inducible protein 6)
- MYO6 (myosin VI)
- UBE2H (ubiquitin conjugating enzyme E2 H)
- MAP1B (microtubule associated protein 1B)
- RALGPS2 (Ral GEF with PH domain and SH3 binding motif 2)
- CD2AP (CD2 associated protein)
- EFNA5 (ephrin A5)
- PARP14 (poly(ADP-ribose) polymerase family member 14)
- MACC1 (MET transcriptional regulator MACC1)
- F3 (coagulation factor III, tissue factor)
- P4HA1 (prolyl 4-hydroxylase subunit alpha 1)
- ZBTB20 (zinc finger and BTB domain containing 20)
- SEC31A (SEC31 homolog A, COPII component)
- RNF213 (ring finger protein 213)
- IGFBP3 (insulin like growth factor binding protein 3)
- P4HB (prolyl 4-hydroxylase subunit beta)
- TMSB4X (thymosin beta 4 X-linked)
- ARHGAP5 (Rho GTPase activating protein 5)
- MX2 (MX dynamin like GTPase 2)
- LMO7 (LIM domain 7)
- TMEM165 (transmembrane protein 165)
- GOLGB1 (golgin B1)
- MYO1E (myosin IE)
- ALCAM (activated leukocyte cell adhesion molecule)
- APLP2 (amyloid beta precursor like protein 2)
- AKAP13 (A-kinase anchoring protein 13)
- RAB7A (RAB7A, member RAS oncogene family)
- DDX60 (DExD/H-box helicase 60)
- KMT2C (lysine methyltransferase 2C)
- CSNK1A1 (casein kinase 1 alpha 1)
- OCLN (occludin)
- VCL (vinculin)
- ETV6 (ETS variant transcription factor 6)
- MAP3K13 (mitogen-activated protein kinase kinase kinase 13)
- HLA-B (major histocompatibility complex, class I, B)
- MAML2 (mastermind like transcriptional coactivator 2)
- TANC2 (tetratricopeptide repeat, ankyrin repeat and coiled-coil containing 2)
- LGALS3 (galectin 3)
- EIF2AK2 (eukaryotic translation initiation factor 2 alpha kinase 2)
- AKAP9 (A-kinase anchoring protein 9)
- PTMA (prothymosin alpha)
- ARHGEF3 (Rho guanine nucleotide exchange factor 3)
- RAB11FIP1 (RAB11 family interacting protein 1)
- KRT8 (keratin 8)
- NF1 (neurofibromin 1)
- RPL23 (ribosomal protein L23)
- KDM2A (lysine demethylase 2A)
- PGBD5 (piggyBac transposable element derived 5)
- ARHGAP20 (Rho GTPase activating protein 20)
- PLSCR1 (phospholipid scramblase 1)
- PTK2 (protein tyrosine kinase 2)
- MACF1 (microtubule actin crosslinking factor 1)
- SVIL (supervillin)
- ANKRD17 (ankyrin repeat domain 17)
- AHNAK (AHNAK nucleoprotein)
- MICAL3 (microtubule associated monooxygenase, calponin and LIM domain containing 3)
- MX1 (MX dynamin like GTPase 1)
- ABCA1 (ATP binding cassette subfamily A member 1)
- HSPB1 (heat shock protein family B (small) member 1)
- PDLIM5 (PDZ and LIM domain 5)
- RALA (RAS like proto-oncogene A)
- TEAD1 (TEA domain transcription factor 1)
- MCU (mitochondrial calcium uniporter)
- FBXO34 (F-box protein 34)
- VEGFA (vascular endothelial growth factor A)
- WSB1 (WD repeat and SOCS box containing 1)
- INPP4B (inositol polyphosphate-4-phosphatase type II B)
- PPP2R3A (protein phosphatase 2 regulatory subunit B''alpha)
- ARF4 (ARF GTPase 4)
- MDK (midkine)
- RAI14 (retinoic acid induced 14)
- EDIL3 (EGF like and discoidin domains 3)
- ITCH (itchy E3 ubiquitin protein ligase)
- TRIO (trio Rho guanine nucleotide exchange factor)
- CTSB (cathepsin B)
